Organism: Homo sapiens
Source: Enrichr library LINCS L1000 Chem Pert Consensus Sigs
Set type: genes differentially expressed after treatment with a drug or compound
Resource: https://maayanlab.cloud/sigcom-lincs/#/Download

Up-regulated or higher (235):
ABCC3, ACOX2, ADORA2B, AKR1A1, ALCAM, ALG5, ARF4, ARHGEF2, ARNT2, ASNS, ASPH, ASPM, ASS1, ATF4, AZGP1, B9D1, BCAT1, BET1, CADPS2, CALR, CANX, CBS, CD40, CDK14, CDK2AP2,
CEACAM6, CEBPB, CEBPG, CEMIP, CHAC1, CHI3L1, CKAP4, CLEC5A, CNPY2, COPA, CP, CREB3L1, CREB3L2, CRELD2, CSTA, CTBP2, CTH, CXCL9, CYB561, CYP51A1, DAD1, DAP, DDAH1, DDIT3, DDIT4,
DEPTOR, DHCR24, DHCR7, DNAJA3, DNAJB9, DNAJC10, DNAJC3, DPYD, DUSP6, EDEM1, EIF2AK3, EIF4EBP1, EIF5A, ELOVL6, EML4, EREG, ERLIN1, EXOSC8, FADS1, FDPS, FICD, FKBP11, FKBP14, FKBP2, FNDC3A,
FNDC3B, GABRP, GALNT1, GANAB, GFPT1, GLRX, GNE, GOLGA5, GOLT1B, GOT1, GSAP, HAX1, HDLBP, HERPUD1, HMGA2, HMGCS1, HSPA13, HSPA5, HYOU1, IFRD2, IGFBP1, IGFBP4, INHBE, INSIG1, ISOC2,
KCNN4, KDELR2, KDELR3, KIF14, KIF23, KRT7, LDLR, LMAN1, LONP1, LRIG1, LRP8, LRRC59, LTF, MANF, MCFD2, MET, MGAT2, MGLL, MIA3, MID1IP1, MKI67, MLPH, MNDA, MOCOS, MS4A3,
MSMO1, MTHFD1, MTHFD2, MUC16, MUC5B, MYC, MYDGF, NANS, NQO1, NRP1, NT5E, NUCB2, NUPR1, P4HB, PCK2, PDIA4, PDIA6, PFAS, PGD, PGM3, PHGDH, PHLDA1, PLK1, PLPP2, PON3,
POU2AF1, PPIB, PRDX4, PRTN3, PSAT1, PSPH, PTX3, PYCR1, PYGB, RABAC1, RIOX2, ROBO1, RPL10, RPN2, RRBP1, S100P, SCD, SCGB1D2, SDC1, SDF2L1, SEC13, SEC24D, SEC61A1, SEC61B, SEC63,
SEL1L, SEPHS1, SERP1, SERPINA1, SHCBP1, SHMT2, SLC1A4, SLC1A5, SLC2A10, SLC31A1, SLC33A1, SLC35B1, SLC38A10, SLC38A2, SLC39A14, SLC3A2, SLC7A1, SLC7A11, SLC7A5, SMCO4, SOX11, SPCS3, SQLE, SRM, SRPRA,
SRPRB, SSR1, SSR2, SSR3, SSR4, STC2, STEAP1, STEAP3, STT3A, TBL1X, TBL2, TCEA1, TFF3, TMED10, TMEM214, TMEM243, TMEM267, TMEM39A, TNFRSF17, TNS3, TOP2A, TPBG, TRIB3, TSEN2, TTC3,
TXNDC15, UAP1, UBE2C, USO1, VEGFA, VEGFC, WIPI1, XBP1, XPOT, YIF1A

Down-regulated or lower (244):
ABCA8 ACKR3 ADA ADAMTS1 ADM ADRB2 AHNAK2 AKAP8L ALDH1A3 ANGPTL2 AQP1 ARAP2 ARHGEF3 ARID5B ATF3 ATP1B3 ATP2B4 BAG3 BCL3 BDH2 BEX3 BEX4 BMP2 BST2 BTG2
CADM1 CAMK2N1 CAPZA2 CASP7 CCNG1 CDC42 CDC42SE1 CDKN1A CDKN1C CELF2 CEMIP2 CEP68 CGA CKB CLEC2B CLIC3 CLTB CLU COL18A1 COL2A1 COL4A5 COQ10B CPVL CRYAB CSRP2
CTSV CXADR CXCL13 CXCL14 CXCL8 CYB5R1 CYFIP2 CYP26B1 DAAM1 DDB2 DDX60 DKK3 DMD DNAJB2 DSP EAPP EFHD1 EFNA1 EGLN3 F2R F2RL1 FAM162A FASTKD5 FAXDC2 FDXR
FGFR3 FILIP1L FKBP1B FLRT3 GABARAPL1 GALNT11 GATA3 GBP2 GCH1 GEM GJA1 GLO1 GLUL GNAS GPC3 GPM6A GPM6B GSTM3 GTF2B HBB HECA HEPH HERC5 HMOX1 HOXC6
HS3ST1 HSPA1A HSPA2 HSPA4L HSPA8 HSPB1 HSPB8 ID1 IER5 IFI27 IFIT1 IGSF3 IL32 IMPA2 IP6K2 ISG15 ITM2A JPT1 JUP KDM3A KLF10 KLHL21 KLHL24 KRT13 KRT16
KRT17 KRT5 KRT6A KRT6B LAPTM4B LBH LEF1 LIMS1 LPL LUZP1 LY6D LYPD3 MAF MAFB MAGEA12 MAGEA3 MAGEA6 MAP7 MARCKSL1 MATN2 MCAM MLF1 MXRA5 MXRA7 MYL12B
MYL9 MYLK MYO6 NAT1 NCOA1 NDRG1 NELL2 NHERF1 NTAN1 OLFM1 OLFML2A OPTN OSR2 PAGE4 PALLD PARP12 PDLIM1 PERP PFDN4 PHACTR2 PLA2G2A PLIN2 PLS3 PPP2R1B PRKAR2B
PSMA4 PTGER4 PTHLH RAB11A RAB11FIP1 RAMP1 RARRES2 RBP1 RCAN2 REEP1 REPS2 RGS2 RHOB RLF RNF11 RPS27L RRAGC RSAD2 RUBCN S100A10 S100A7 S100A8 SAMD9 SCD5 SELENOP
SELENOW SERPINF1 SESN1 SIK1 SLC2A1 SLC6A8 SORBS1 SOSTDC1 SOX4 SP110 SPON1 SPON2 SPRR1A SPRR1B STAT3 STK26 STX3 SYNPO TAGLN TAP1 TAX1BP3 TBPL1 TCAF1 TCEAL1 TENT5A
TFDP2 TGFBR3 TNFAIP3 TOB1 TPD52L1 TRIM22 TSC22D2 TSPAN7 TSPYL4 TTC39A TUBB2A TUBB2B TUFT1 TXNDC9 UCP2 VCL WIF1 YPEL5 ZMAT3

Set: ABT-737
